Set: AURKB
Organism: Homo sapiens
Source: Enrichr library LINCS L1000 CRISPR KO Consensus Sigs
Set type: genes differentially expressed after knockdown, knockout, mutation or overexpression of the named gene
Resource: https://maayanlab.cloud/sigcom-lincs/#/Download

Up-regulated or higher (245):
POLR2L, TIMM9, CCNG2, ERLIN2, NR1D2, RFNG, LTBP2, NDN, CXCL14, FIG4, STX8, PRDX2, AUTS2, CLGN, SFTPB, TRPS1, HLA-DPA1, ORAI3, PPP2R3A, EDEM1, MMP1, DHCR24, HNMT, TMEM45A, PYGB,
FTO, GUCY1A1, DUSP1, SLC25A24, CITED2, AHNAK2, GSTT1, KLHL9, LYZ, MT1H, NRP1, CCNI, ENG, PTP4A2, NPTX2, LXN, RPL36, SSR2, GOLPH3L, BICC1, SERPINA1, PNKP, MS4A6A, CTSK, SIK1,
AMIGO2, TNFAIP2, TPSB2, CPA3, EIF3G, NIPSNAP1, ROBO1, HIGD2A, RBM3, IGFBP6, ERAP2, TPSAB1, PDGFRA, RCN1, HTRA1, CPQ, PGLS, CEP70, B9D1, VCAM1, TPBG, FMO5, TMEM47, DLK1, KRT7,
IKZF1, DPYSL4, FOXA1, FZD6, NPY1R, TULP4, ACP5, PDGFC, CXCL12, DNASE1L1, HOMER3, CCL21, PDSS2, SFTPA2, VEGFC, DNAJC24, LGALS2, LY96, ITGA3, ZNF91, CLINT1, PFKL, TRIM29, LTBP3, DPYD,
LSM8, CST3, LTBP1, UFSP2, CDCA4, CYBB, GPER1, AFF1, BMP2, MT1HL1, BCL11B, MYO1D, ESD, THYN1, ADIRF, TOX3, SCUBE2, TM2D1, SEMA3C, SFXN3, GULP1, C2CD2, CTSZ, PFDN5, TSNAX,
PLAAT3, SC5D, CLCA2, APRT, AK1, TRAPPC3, IMPDH2, IDE, HLA-DPB1, CTSO, CXCR4, INSM1, EREG, SERPINB7, GSTM3, RPS4Y1, CTNND1, RAB25, CASD1, HLA-DQB1, FAM13A, NPC2, TNC, SLC3A1, GNG11,
ABHD6, UFM1, EEF2, LZTFL1, CXCL9, PSME1, MVP, SRPK2, STAP2, CHP1, CBR4, VPS72, TFPI2, SLC67A1, MS4A1, TKT, STX4, TXNDC9, CSRP1, C7, RHOB, F2RL1, EAPP, TAX1BP3, FEZ1,
LMO3, TSPAN4, SDC2, FKBP10, SRPX2, BHLHE41, IL32, RFX5, EI24, SPRR1B, DIXDC1, ARMCX2, DALRD3, BDH2, ICAM2, WNT5A, ASPH, TAGLN2, PLTP, PPIC, RBP4, TFPI, CCL19, ATP5MC2, RNASE1,
SFTPC, DHRS2, PMEL, IL7R, CTSS, MARCKSL1, MPZL2, CIRBP, LAMC2, PRKAR2B, EPB41L4B, PCGF2, CAMK2N1, FCER1A, ACOX2, LAMTOR2, SLC39A4, SOX11, MT1F, GSTZ1, NUPR1, DAB2, SDC1, SMPDL3A, CASP4,
SLC6A8, SLC44A4, RNF130, STAR, HNRNPA0, LRIG1, COL4A5, TCIM, CDC42, FBP1, PRKCA, FILIP1L, RPL29, SLC19A2, F2R, KYAT3, FERMT1, NDNF, TYRP1, HLF

Down-regulated or lower (248):
SAE1, SCGB1D2, MSMB, PRC1, NEFH, NEFM, MYBL1, NNT, BUB1, CXCL2, PVALB, RFC5, AURKB, UCK2, ADM, RADX, SCGB2A2, CCNE2, PCLAF, APOBEC3B, ORC6, MIEF1, GINS2, MELK, MCM3,
PRKCH, SOD2, GCH1, CRISP3, TF, CDCA3, EED, MKI67, DBF4, ANXA1, CPE, DNAJB2, GPRC5B, CEACAM1, JAK1, CENPF, HACD1, GOLGA8A, CDKN3, MCM2, TIMP3, AMPH, RSAD2, SLC2A5, PCOLCE2,
S100P, HERC5, PSAT1, FGFR1, ELOVL2, TXN, DNAJC9, FGF1, CALCA, NUSAP1, NCAPG, FOXM1, YWHAH, GTSE1, MICB, SPINK1, EPCAM, CCT6A, ITGA6, SYNM, ARG2, CHST11, PROM1, TNS3, LPL,
CYP1A1, ATF3, SNAP25, CEACAM6, CASP2, ISG15, SPARCL1, CENPU, GDPD5, CYP1B1, GSTP1, NCAPD2, ATP1A2, POLE2, RAD51AP1, COCH, VSNL1, PCNA, MPPED2, KIF23, CHORDC1, TIPIN, SHCBP1, CYTL1, RAMP1,
ASAP1, OAS3, HSPA2, RNF125, CXCL5, OLFML2A, IFI6, TESC, EXO1, TPD52, EZH2, CHEK1, ME2, CRYAB, CD38, IFI44L, EGR2, AZGP1, FZD2, ACTA2, SETD5, GGH, PLAGL2, TFF3, CANT1,
KRT14, BUB1B, ID3, IGFBP5, ADGRG2, E2F2, ATAD2, ALDH1A1, DCLRE1C, TTK, ELOVL5, PHLDA1, SCGB2A1, SMCHD1, TMEM255A, CACYBP, NCAPG2, SPEN, NAMPT, GINS4, ZBTB35, PMP2, RRM2, HSPA1A, CDC6,
KIF18B, ID2, RBPJ, PBK, AGPS, NPR3, KIF15, GPM6B, SGCB, SLC43A3, AADAC, CNN3, NDC80, SEC14L1, MFAP1, CSRP2, SPAG5, KLK11, MCM10, PKP2, ASPM, DTL, TUBB2A, KIF2A, RACGAP1,
CDC20, CDKN2C, SMC2, LRP4, SCRG1, VCPKMT, CA2, EGR1, DEPDC1, IGFBP2, PPP1R16B, JCHAIN, KIF14, PAQR6, FANCG, SMYD2, ARAP2, TENT5A, BLM, ITM2C, KLK10, DSP, NCAPD3, WIF1, TMPO,
ACTG2, CHI3L1, MCM6, EYA2, IFRD1, DLGAP5, TPM4, RFC4, VAMP1, RCAN1, ZBTB16, E2F8, SLC1A3, NUP62, CNPY3, COBL, BAG3, MX1, NCK1, AKR1C3, SOX10, ESPL1, EMP1, CDKN1A, HJURP,
DYSF, DONSON, KNTC1, TARBP1, GNG3, RREB1, YKT6, DNM1L, GINS1, MUC5B, TAGLN, BCAT1, TPX2, TYMS, UCHL1, KDM3A, FEN1, STIL, RGCC, FABP5, CCL20, CGRRF1, DSCC1
